Organism: Homo sapiens
Source: Harmonizome dataset Tahoe Therapeutics Tahoe 100M Perturbation Atlas
Set type: drug perturbation
Association: gene-drug perturbation associations by differential expression of gene following drug perturbation
Measurement: gene expression by RNA-seq

Increased expression (100):
QKI, ZNF292, CAMTA1, ECT2, SOX6, ZFAND3, DSCAM, TFG, GBE1, NAMPT, SMG1, MED13, PUM2, FLNB, UBA6, SRPK2, NUP58, ZCCHC7, TBC1D5, MAP3K2, RPS6KC1, GOLGA4, ELOVL5, SYNCRIP, METTL15,
RBM39, TBC1D22A, USP34, CHD1, GSK3B, MBD5, TMEM41B, RCOR1, CNOT4, BLTP1, CCNL1, ZFC3H1, LRPPRC, NBAS, PDE4D, PDGFC, ROCK1, PTBP2, CD47, NF1, CKAP5, SLMAP, KMT2C, UBR3, GARS1,
DCAF6, COPA, POU2F1, SLC38A2, KDM5A, GOLGA2, NCEH1, FBXW7, GNAI3, SFPQ, AGFG1, SNX9, PICALM, CUL3, USP9X, SNX13, ARIH1, ASXL1, FNIP1, LPP, ZNF644, PUM1, CNOT1, RPRD1A, TAS2R14,
CEP95, SMCHD1, PLEKHB2, FXR1, CD55, BTBD9, ZC3H11A, DNAJC3, ATP2A2, FUBP1, CCDC88A, MAPK6, CREBRF, BRWD1, ABCA5, TASOR2, MTHFD2, ZBTB20, AP2B1, DLG1, LMAN1, ITCH, LCORL, ANKRD17, TJP1

Decreased expression (100):
GAPDH PTMA RPS6 TPT1 B3GALT1 BMP10 RBMS3 RPL35A RPS8 SCD ACTG1 EEF2 AHNAK PDE4B VCL ARL4C RPL31 RPLP1 RPL12 RPL30 RPLP0 TM4SF1 ANXA1 RPL19 RPL7A
RPLP2 RPS13 RPS27A RPS12 RPL34 RACK1 RPL11 HSP90AA1 S100A4 PKM CPED1 RPS25 HSPB1 SERPINB1 MYO5C RPL37A S100A6 ENO1 CITED2 EIF2AK2 TMSB10 LOC112694756 RPS16 KPNB1 PGK1
RPL27A SPATS2L HNRNPA1 SEMA3A FOXP1 RSL1D1 RPS3 EFNA5 FTL AP3B1 RPL9 DUSP4 CAMKMT CCND1 PABPC1 SLC1A3 RPL13A TNFRSF11B CALM2 MYOF GSE1 DUSP6 RPL5 S100A10 MYL12B
BMP2K S100A9 EIF4A2 RPL26 RPL8 SDK1 TPM4 WSB1 RPL36 HSPH1 EBNA1BP2 RPS19 TPI1 LDHB RPL38 ZNF638 ENOX1 INPP4B UNC13A RPS14 CRPPA STAT1 EPS8 MTHFD1L EIF4G3

Gene list: Benproperine (phosphate)_SNU-1
Benproperine (phosphate) perturbation in SNU-1 cell line (Tahoe Therapeutics)
